Set: KDM6B
Species: Homo sapiens
Database: Harmonizome dataset CM4AI KOLF21J CRISPRi Gene Perturbation Atlas
Description: lysine (K)-specific demethylase 6B.  (NCBI Entrez Gene Database, 23135)
Set type: gene perturbation
Association: gene-gene perturbation associations by differential expression of gene A following perturbation of gene B
Measurement: gene expression by RNA-seq

Increased expression (257):
JAML, CD68, RAPSN, MMP21, RAD51AP2, EDN2, CXCL2, SLC23A1, DIRAS2, OPRL1, LTBP2, PCDHGA9, SCRT1, PSKH2, FAM209B, SMIM38, SPHK1, ACRBP, SHISA8, SPINK9, MUC20, SPMIP10, GPR179, NCR3LG1, ABLIM3,
LOC114841035, GPR149, SRGN, GJB1, COX8C, IL23A, LHB, RNASE6, PRSS21, ATP6V0D2, ARID4B, ANKRD2, LAMP5, FOXC1, DMBX1, MYZAP, CHRM4, TTC36, GPR85, IL17B, CLNK, CHRDL2, AOC1, NUDT22, GPD1,
CCR3, GSC, IL37, DCST2, CD33, FABP9, ANGPTL5, MYOT, RNF148, ARHGEF38, RBP4, GDF10, HLX, TBX15, SPDYE4, WEE2, SGPP2, CSH2, HBA2, KLF14, CCL5, OR2B6, SOX18, SRPX2, SLC6A7,
SLC5A7, ZNF503, GNLY, ANKRD22, IL22RA1, PPBP, SIX3, OLIG2, PRH2, CHRD, HPR, PTK6, MMP20, RPL3L, LGALS9, ANXA10, LRIT3, ITK, RGPD3, SHISA7, ASB10, TLX2, DNMT3L, FAM170A, SFTPB,
PTPRC, GNAT1, PTPRH, PRDM1, KLK14, ATP5MGL, H2BW1, SAMD11, PDCD1LG2, LY6L, AGAP2, INSYN1, NTN5, CD200R1, SLC4A1, PTPN20, KLK7, PRPH, SPATA9, CHRNA1, HK3, DMRTA2, EPHA10, DAAM1, VWF,
MDFIC2, DAW1, C22orf31, TMEM255A, ZNF835, MB, BTG4, GOLGA8K, PDK4, GCNT3, SMPD1, LAIR1, SMPD3, LHX2, MOBP, LOC124902436, CIMAP1B, KCNA1, PCDHAC2, ELF4, CXorf58, SIDT1, C8orf89, RSPH4A, PYHIN1,
PNLIPRP1, MBOAT4, CCER1, CCDC152, FNDC8, TMEM132E, KCNK9, EREG, PHOSPHO1, PLEKHS1, GH1, FADS6, NUTM2G, ERP27, CARD9, FAM25C, DPRX, BNC1, MAGEB17, RNF112, CD300LF, VEGFD, PKDREJ, HUS1B, RANBP3L,
DRD3, DRD2, ANKFN1, FOXE1, P2RX1, WDR97, TIGD3, OR56A4, EFCAB3, SYNE3, S100A14, CXCR6, ALDOB, PCP2, CDHR5, SEPTIN9, IGSF8, SRI, GRIA4, EXOSC6, EYA3, CRYBB1, SUPT5H, RGMB, IL17RB,
ZC3H10, CPT1A, BASP1, CFP, GNAT2, AK4, SPINT2, XRCC1, MIS18BP1, ADGRL2, NME5, ALDH1A1, OR2A42, BMX, RAD51, VAPB, MFF, WBP2NL, CLTRN, CDNF, SLC5A5, ATP8B4, PBK, ARHGEF28, ADAM22,
SPATA6, LIX1L, QSOX2, BUB1, LUZP2, IQCB1, PRKAA2, SLC43A3, DNAJC30, DNAAF10, EIF2AK2, RBM20, USP50, ERI1, EMC7, RBM23, GPR141, OTUB1, GPR37, ZC3H11A, ZCCHC24, NRP1, SLC25A36, ATP6V0A2, RASGRF2,
VAMP4, RPTOR, MCUR1, IPO11, IL34, LARP7, SDHD

Decreased expression (125):
- MSR1 (macrophage scavenger receptor 1)
- ALDH1A2 (aldehyde dehydrogenase 1 family member A2)
- G0S2 (G0/G1 switch 2)
- CSF1 (colony stimulating factor 1)
- CUBN (cubilin)
- PYGM (glycogen phosphorylase, muscle associated)
- NRIP2 (nuclear receptor interacting protein 2)
- LOX (lysyl oxidase)
- CPED1 (cadherin like and PC-esterase domain containing 1)
- NR4A2 (nuclear receptor subfamily 4 group A member 2)
- ACTL10 (actin like 10)
- RAB44 (RAB44, member RAS oncogene family)
- KLHL2 (kelch like family member 2)
- PI15 (peptidase inhibitor 15)
- APLN (apelin)
- CD8A (CD8 subunit alpha)
- LHX6 (LIM homeobox 6)
- S100A1 (S100 calcium binding protein A1)
- CBY3 (chibby family member 3)
- SH2D7 (SH2 domain containing 7)
- TDRD1 (tudor domain containing 1)
- GPR171 (G protein-coupled receptor 171)
- CORO6 (coronin 6)
- CA9 (carbonic anhydrase 9)
- PCDHB14 (protocadherin beta 14)
- TNFSF13B (TNF superfamily member 13b)
- LRRIQ3 (leucine rich repeats and IQ motif containing 3)
- TMPPE (transmembrane protein with metallophosphoesterase domain)
- FLRT3 (fibronectin leucine rich transmembrane protein 3)
- CAPN9 (calpain 9)
- GOLGA6L7 (golgin A6 family like 7)
- GPRASP3 (G protein-coupled receptor associated sorting protein family member 3)
- SAXO5 (stabilizer of axonemal microtubules 5)
- FRMD4A (FERM domain containing 4A)
- TLR5 (toll like receptor 5)
- NR1D1 (nuclear receptor subfamily 1 group D member 1)
- APOBEC2 (apolipoprotein B mRNA editing enzyme catalytic subunit 2)
- MAP6 (microtubule associated protein 6)
- LIME1 (Lck interacting transmembrane adaptor 1)
- CXCL17 (C-X-C motif chemokine ligand 17)
- HSD17B2 (hydroxysteroid 17-beta dehydrogenase 2)
- ZNF506 (zinc finger protein 506)
- OPLAH (5-oxoprolinase, ATP-hydrolysing)
- COA5 (cytochrome c oxidase assembly factor 5)
- CTNNAL1 (catenin alpha like 1)
- KLHL18 (kelch like family member 18)
- NPM1 (nucleophosmin 1)
- CAMK1 (calcium/calmodulin dependent protein kinase I)
- GPC2 (glypican 2)
- PGF (placental growth factor)
- FOXP4 (forkhead box P4)
- RALGAPA2 (Ral GTPase activating protein catalytic subunit alpha 2)
- DPPA2 (developmental pluripotency associated 2)
- MYO15A (myosin XVA)
- PCED1A (PC-esterase domain containing 1A)
- CSMD1 (CUB and Sushi multiple domains 1)
- RABEP2 (rabaptin, RAB GTPase binding effector protein 2)
- ZNF813 (zinc finger protein 813)
- ZNF407 (zinc finger protein 407)
- FBXO8 (F-box protein 8)
- COX15 (cytochrome c oxidase assembly factor COX15)
- CBR3 (carbonyl reductase 3)
- OXTR (oxytocin receptor)
- ZNF582 (zinc finger protein 582)
- LRRN2 (leucine rich repeat neuronal 2)
- RNH1 (ribonuclease/angiogenin inhibitor 1)
- ZNF649 (zinc finger protein 649)
- SRR (serine racemase)
- SAMHD1 (SAM and HD domain containing deoxynucleoside triphosphate triphosphohydrolase 1)
- IWS1 (interacts with SUPT6H, CTD assembly factor 1)
- DOCK9 (dedicator of cytokinesis 9)
- AKT3 (AKT serine/threonine kinase 3)
- UBA3 (ubiquitin like modifier activating enzyme 3)
- SMIM11 (small integral membrane protein 11)
- SF3B2 (splicing factor 3b subunit 2)
- NUTM2E (NUT family member 2E)
- BRIX1 (biogenesis of ribosomes BRX1)
- UPP2 (uridine phosphorylase 2)
- RAB27B (RAB27B, member RAS oncogene family)
- TOPORS (TOP1 binding arginine/serine rich protein, E3 ubiquitin ligase)
- PKD1 (polycystin 1, transient receptor potential channel interacting)
- SHISAL2B (shisa like 2B)
- OAS3 (2'-5'-oligoadenylate synthetase 3)
- FCGR2A (Fc gamma receptor IIa)
- ZNF25 (zinc finger protein 25)
- CCDC138 (coiled-coil domain containing 138)
- TRMT6 (tRNA methyltransferase 6 non-catalytic subunit)
- ANXA6 (annexin A6)
- NDRG2 (NDRG family member 2)
- CCDC134 (coiled-coil domain containing 134)
- IL17RD (interleukin 17 receptor D)
- ANO5 (anoctamin 5)
- OTOGL (otogelin like)
- RAC2 (Rac family small GTPase 2)
- HDHD3 (haloacid dehalogenase like hydrolase domain containing 3)
- SLFN12 (schlafen family member 12)
- TMEM231 (transmembrane protein 231)
- CLK4 (CDC like kinase 4)
- RPS6KC1 (ribosomal protein S6 kinase C1)
- LRRC8D (leucine rich repeat containing 8 VRAC subunit D)
- TMEM8B (transmembrane protein 8B)
- SYT3 (synaptotagmin 3)
- STK32B (serine/threonine kinase 32B)
- RORB (RAR related orphan receptor B)
- SNRNP40 (small nuclear ribonucleoprotein U5 subunit 40)
- GALR1 (galanin receptor 1)
- SIRT7 (sirtuin 7)
- BCL3 (BCL3 transcription coactivator)
- ABHD17A (abhydrolase domain containing 17A, depalmitoylase)
- GRIN2A (glutamate ionotropic receptor NMDA type subunit 2A)
- QTMAN (queuosine-tRNA mannosyltransferase)
- SALL3 (spalt like transcription factor 3)
- UXT (ubiquitously expressed prefoldin like chaperone)
- FCHSD1 (FCH and double SH3 domains 1)
- MALT1 (MALT1 paracaspase)
- SORBS2 (sorbin and SH3 domain containing 2)
- ENAH (ENAH actin regulator)
- DBR1 (debranching RNA lariats 1)
- TMPRSS2 (transmembrane serine protease 2)
- SLX9 (SLX9 ribosome biogenesis factor)
- ZNF787 (zinc finger protein 787)
- RC3H2 (ring finger and CCCH-type domains 2)
- ACSBG1 (acyl-CoA synthetase bubblegum family member 1)
- CD74 (CD74 molecule)
- RPRD2 (regulation of nuclear pre-mRNA domain containing 2)
